AZD-7648_CFPAC-1
Homo sapiens, Harmonizome dataset Tahoe Therapeutics Tahoe 100M Perturbation Atlas

AZD-7648 perturbation in CFPAC-1 cell line (Tahoe Therapeutics)

Set type: drug perturbation
Association: gene-drug perturbation associations by differential expression of gene following drug perturbation
Measurement: gene expression by RNA-seq

Increased expression (100):
- SPTBN1 (spectrin beta, non-erythrocytic 1)
- MT2A (metallothionein 2A)
- APLP2 (amyloid beta precursor like protein 2)
- HIVEP2 (HIVEP zinc finger 2)
- FNDC3B (fibronectin type III domain containing 3B)
- HSP90AB1 (heat shock protein 90 alpha family class B member 1)
- MYH9 (myosin heavy chain 9)
- EFNA5 (ephrin A5)
- TAPBP (TAP binding protein)
- FAM107B (family with sequence similarity 107 member B)
- LOC102724023 (glutamine amidotransferase class 1 domain containing 3B)
- RPS3 (ribosomal protein S3)
- NPM1 (nucleophosmin 1)
- PHF3 (PHD finger protein 3)
- ZSWIM6 (zinc finger SWIM-type containing 6)
- SAMD4A (sterile alpha motif domain containing 4A)
- GOLGB1 (golgin B1)
- PPP1R15A (protein phosphatase 1 regulatory subunit 15A)
- SMAD3 (SMAD family member 3)
- BRD2 (bromodomain containing 2)
- TGM2 (transglutaminase 2)
- DSCAM (DS cell adhesion molecule)
- HNRNPA2B1 (heterogeneous nuclear ribonucleoprotein A2/B1)
- MYOF (myoferlin)
- BICC1 (BicC family RNA binding protein 1)
- MACC1 (MET transcriptional regulator MACC1)
- EPAS1 (endothelial PAS domain protein 1)
- SGMS2 (sphingomyelin synthase 2)
- ARRDC3 (arrestin domain containing 3)
- NEDD4L (NEDD4 like E3 ubiquitin protein ligase)
- NRG3 (neuregulin 3)
- TRIO (trio Rho guanine nucleotide exchange factor)
- RUNX1 (RUNX family transcription factor 1)
- CRIM1 (cysteine rich transmembrane BMP regulator 1)
- HSPA8 (heat shock protein family A (Hsp70) member 8)
- TNIP1 (TNFAIP3 interacting protein 1)
- NFE2L2 (NFE2 like bZIP transcription factor 2)
- GALNT2 (polypeptide N-acetylgalactosaminyltransferase 2)
- TFPI (tissue factor pathway inhibitor)
- KYNU (kynureninase)
- PTPN14 (protein tyrosine phosphatase non-receptor type 14)
- RAD51B (RAD51 paralog B)
- ATF3 (activating transcription factor 3)
- NR3C1 (nuclear receptor subfamily 3 group C member 1)
- TIPARP (TCDD inducible poly(ADP-ribose) polymerase)
- HNRNPC (heterogeneous nuclear ribonucleoprotein C)
- APP (amyloid beta precursor protein)
- NRIP1 (nuclear receptor interacting protein 1)
- TBC1D8 (TBC1 domain family member 8)
- PRELID2 (PRELI domain containing 2)
- BHLHE40 (basic helix-loop-helix family member e40)
- FAM3C (FAM3 metabolism regulating signaling molecule C)
- NAMPT (nicotinamide phosphoribosyltransferase)
- HDAC9 (histone deacetylase 9)
- STAT1 (signal transducer and activator of transcription 1)
- EXT1 (exostosin glycosyltransferase 1)
- DOCK5 (dedicator of cytokinesis 5)
- NFE2L1 (NFE2 like bZIP transcription factor 1)
- AREG (amphiregulin)
- APOL1 (apolipoprotein L1)
- NTN4 (netrin 4)
- ADGRF1 (adhesion G protein-coupled receptor F1)
- JAK1 (Janus kinase 1)
- FAAH2 (fatty acid amide hydrolase 2)
- NOTCH2 (notch receptor 2)
- HKDC1 (hexokinase domain containing 1)
- TMEM51 (transmembrane protein 51)
- RPS2 (ribosomal protein S2)
- HOMER2 (homer scaffold protein 2)
- ZC3H12C (zinc finger CCCH-type containing 12C)
- MAP4K4 (mitogen-activated protein kinase kinase kinase kinase 4)
- OAS3 (2'-5'-oligoadenylate synthetase 3)
- BABAM2 (BRISC and BRCA1 A complex member 2)
- SHB (SH2 domain containing adaptor protein B)
- FOS (Fos proto-oncogene, AP-1 transcription factor subunit)
- TMC5 (transmembrane channel like 5)
- IRF1 (interferon regulatory factor 1)
- HUWE1 (HECT, UBA and WWE domain containing E3 ubiquitin protein ligase 1)
- MT1E (metallothionein 1E)
- PNN (pinin, desmosome associated protein)
- DSPP (dentin sialophosphoprotein)
- ARHGAP42 (Rho GTPase activating protein 42)
- CHD1 (chromodomain helicase DNA binding protein 1)
- MKNK2 (MAPK interacting serine/threonine kinase 2)
- FHIT (fragile histidine triad diadenosine triphosphatase)
- SOX9 (SRY-box transcription factor 9)
- ZBTB20 (zinc finger and BTB domain containing 20)
- ELF3 (E74 like ETS transcription factor 3)
- SHROOM3 (shroom family member 3)
- NHS (NHS actin remodeling regulator)
- EIF4G2 (eukaryotic translation initiation factor 4 gamma 2)
- ZFP36 (ZFP36 zinc finger CCCH-type)
- ZNF638 (zinc finger protein 638)
- NFKBIZ (NFKB inhibitor zeta)
- EIF3A (eukaryotic translation initiation factor 3 subunit A)
- ALDH1A3 (aldehyde dehydrogenase 1 family member A3)
- ARHGEF38 (Rho guanine nucleotide exchange factor 38)
- ANO6 (anoctamin 6)
- IFI44 (interferon induced protein 44)
- ABTB2 (ankyrin repeat and BTB domain containing 2)

Decreased expression (100):
- ERO1A (endoplasmic reticulum oxidoreductase 1 alpha)
- TMSB10 (thymosin beta 10)
- MMP7 (matrix metallopeptidase 7)
- S100A6 (S100 calcium binding protein A6)
- F3 (coagulation factor III, tissue factor)
- IGFBP3 (insulin like growth factor binding protein 3)
- LAMB3 (laminin subunit beta 3)
- GAPDH (glyceraldehyde-3-phosphate dehydrogenase)
- FUT8 (fucosyltransferase 8)
- HMGA1 (high mobility group AT-hook 1)
- VIM (vimentin)
- ACTG1 (actin gamma 1)
- TPT1 (tumor protein, translationally-controlled 1)
- ANXA2 (annexin A2)
- KRT19 (keratin 19)
- DTNA (dystrobrevin alpha)
- PTMA (prothymosin alpha)
- TPM4 (tropomyosin 4)
- HLA-B (major histocompatibility complex, class I, B)
- PGK1 (phosphoglycerate kinase 1)
- BCAT1 (branched chain amino acid transaminase 1)
- TM4SF1 (transmembrane 4 L six family member 1)
- PKM (pyruvate kinase M1/2)
- HLA-A (major histocompatibility complex, class I, A)
- PTPN12 (protein tyrosine phosphatase non-receptor type 12)
- FTH1 (ferritin heavy chain 1)
- NDRG1 (N-myc downstream regulated 1)
- S100A10 (S100 calcium binding protein A10)
- IFI27 (interferon alpha inducible protein 27)
- RCOR1 (REST corepressor 1)
- SERPINB1 (serpin family B member 1)
- HSP90B1 (heat shock protein 90 beta family member 1)
- TANC2 (tetratricopeptide repeat, ankyrin repeat and coiled-coil containing 2)
- SEMA3A (semaphorin 3A)
- ITGA6 (integrin subunit alpha 6)
- CP (ceruloplasmin)
- PLAT (plasminogen activator, tissue type)
- RBPJ (recombination signal binding protein for immunoglobulin kappa J region)
- NPEPPS (aminopeptidase puromycin sensitive)
- ENO1 (enolase 1)
- GNB1 (G protein subunit beta 1)
- CD55 (CD55 molecule (Cromer blood group))
- MAP1B (microtubule associated protein 1B)
- UBC (ubiquitin C)
- PLAU (plasminogen activator, urokinase)
- RPS24 (ribosomal protein S24)
- MAML2 (mastermind like transcriptional coactivator 2)
- TMSB4X (thymosin beta 4 X-linked)
- RPLP1 (ribosomal protein lateral stalk subunit P1)
- NCKAP5 (NCK associated protein 5)
- HMGA2 (high mobility group AT-hook 2)
- BLZF1 (basic leucine zipper nuclear factor 1)
- LAMC2 (laminin subunit gamma 2)
- SPAG9 (sperm associated antigen 9)
- ITGB1 (integrin subunit beta 1)
- JUP (junction plakoglobin)
- SEMA4B (semaphorin 4B)
- PARD3 (par-3 family cell polarity regulator)
- SLC38A1 (solute carrier family 38 member 1)
- ARPC2 (actin related protein 2/3 complex subunit 2)
- GNAS (GNAS complex locus)
- GRB10 (growth factor receptor bound protein 10)
- ACTN4 (actinin alpha 4)
- PICALM (phosphatidylinositol binding clathrin assembly protein)
- YWHAZ (tyrosine 3-monooxygenase/tryptophan 5-monooxygenase activation protein zeta)
- MEF2A (myocyte enhancer factor 2A)
- DHRS9 (dehydrogenase/reductase 9)
- TMEM165 (transmembrane protein 165)
- HSPA5 (heat shock protein family A (Hsp70) member 5)
- LASP1 (LIM and SH3 protein 1)
- WSB1 (WD repeat and SOCS box containing 1)
- POTEF (POTE ankyrin domain family member F)
- ANTXR2 (ANTXR cell adhesion molecule 2)
- RPL35A (ribosomal protein L35a)
- MCU (mitochondrial calcium uniporter)
- SCD (stearoyl-CoA desaturase)
- CAPN2 (calpain 2)
- ITGB4 (integrin subunit beta 4)
- CEACAM6 (CEA cell adhesion molecule 6)
- KANSL1 (KAT8 regulatory NSL complex subunit 1)
- NT5C2 (5'-nucleotidase, cytosolic II)
- PDIA3 (protein disulfide isomerase family A member 3)
- NUMB (NUMB endocytic adaptor protein)
- AKAP13 (A-kinase anchoring protein 13)
- KDM2A (lysine demethylase 2A)
- PLS3 (plastin 3)
- RAB7A (RAB7A, member RAS oncogene family)
- VCL (vinculin)
- SEC24A (SEC24 homolog A, COPII component)
- LRRFIP1 (LRR binding FLII interacting protein 1)
- FTL (ferritin light chain)
- VDAC1 (voltage dependent anion channel 1)
- ESYT2 (extended synaptotagmin 2)
- RAB6A (RAB6A, member RAS oncogene family)
- MBOAT2 (membrane bound glycerophospholipid O-acyltransferase 2)
- KRT18 (keratin 18)
- BMPR2 (bone morphogenetic protein receptor type 2)
- SLC7A11 (solute carrier family 7 member 11)
- RPL23 (ribosomal protein L23)
- MARK3 (microtubule affinity regulating kinase 3)
